Organism: Rattus norvegicus
Source: Enrichr library DrugMatrix
Set type: genes differentially expressed in rat or human cells and tissues after a compound
Resource: https://ntp.niehs.nih.gov/drugmatrix/

Up-regulated or higher (301):
Hmgn3 Uba2 Psma6 Septin1 Rnpc3 Lypla2 Flna Selenoh Usp33 Cd53 Dusp7 Ldha Cdk11bl1 Rbm25 Rps8 Hmbs Pcbp1 Tacr1 Rab5if Oas1k Ccni Dnajc8 C1qbp Lig4 Tomm22
Casp2 Impact Ceacam1 Rpsa Zc3h15-ps3 Ubl3 C17h6orf62-ps1 Clk3 Mau2 Bpgm Rbbp7 Rbm10 Snx2 Mgst1 Ybx3 Kmt5a Ndufa3 Tnni2 Rnf130 Cnp Chmp5 Commd8 Cfl1 H2ax Glod5
Zup1 Tnfsf13 Pgam1 Cnot8 Stt3b Rps3a Son Tyrobp Morc3 Kmt2c Krcc1 Chchd3 Prpf39 Xpo7 Haus4 Rpl35a Tagln2 Rrm1 Akt1 Arhgdib Sdcbp Ap1s2 Btg2 Sub1 Prg2
Tsc22d4 Eif3h Rpia Notch2 Mmp2 Lcn2 Sec11a Plbd1 Fam193b Sypl1 Psenen Runx1 Rassf5 Afg3l2 Acta1 Selenof Id2 Ldhal1 Hmgb2 Rack1 Stard7 Glcci1 Gmfg Hmga2 Myh9
Zfp638 Tmed9 Cic Rps5 Mknk1 Cdca4 Hsbp1 Tmcc2 Tpt1 Fem1b Wdr1 Msl1 Atp5pb B3GNT1 Fmnl3 Stk10 Sod1 Mxd4 Gabpb1 Thada Pgap6 Ywhah Ckm Cltc Snw1
Cggbp1 Vdac3 Itgb2 Diaph1 Mrfap1 Srsf11 Cib1 Fech Mki67 Atp6v1f Cd37 Snrpel1 Tspan3 Dhx38 Ube2b Gpnmb Adora3 Lcp1 Nme2 Rpl10 Rpl23 Dync1i2 Fundc1 Emb Gpbp1
Rsad2 Hmgn1 Fcmr Stradb Lmo4 Atp6v1a Atg12 Fbxo11 Ube2j2 Smim14 Hp Snx3 Txn1 Dstn Cxxc5 Zfp36l2 Pacc1 Anp32e Anxa1 Mthfd2 Stmn1 Ankrd10 Uqcrh Cnot10 Rab24
Atp5f1a Rbm3 Slc30a9 Mpnd Rps20 Ptpn11 Pts Myl11 Nfe2 Hrg Hnrnpk Atp5mc3 Rhog Prr13 Tgoln2 Stk38 Cdc50a Atp6ap2 Cblb Uhrf2 Ndufa5 Rab6a Slc40a1 Pecr Serbp1
Fbxo9 Rbm39 Kdelr2 Spop Ppp1cb Fam98c Lyl1 Vps72 Popdc2 Msl2 Zfp36l1 Fam117a Bnip3l Hnrnpm Ypel4 Gripap1 Trim5 Urod Glul Myo9b Wbp2 Vdac2 Arhgap4 Snrpb Arf4
Ttyh3 Ranbp9 Xpo1 Clta Pan3 Ptpn6 Bst1 Atp2b1 Rps6 Cdc42 Arrb2 Hnrnpa1 Tmem50a Zfand6 Rps7-ps20 Ca2 Syvn1 Nup210 Cert1 Skap2 Cd2bp2 Smap2 Sh3bgrl3 Zfc3h1 Tcp1
Gle1 Lsm5 Cdkn2c Mmp9 Park7 Spcs3 Srgn Snx5 Ccl6 Atp6v0b Arhgap45 Secisbp2l Adgre5 Pgk1 Rere Gstp1 Cbfb Jchain Rpl32 Rpl6 Fcnb LOC120101643 Ndel1 Churc1 Cr1l
Cebpd Uqcrc2 Phb2 Txnip Macroh2a1 Cdv3l1 Tardbp Ddx54 Ankrd13c Bcap31 Memo1 Irf7 HIAT1 Polr2g Rps10 Pon2 Rfc1 Cd63 Lrg1 Hmgb1 Gpsm3 Tmem183a Itpa Qki Calm2
Ifngr1

Down-regulated or lower (299):
Aanat Abcb6 Abhd14b Abtb2 Adam10 Adora1 Adra1b Adra1d Adra2b Akap4 Akr1a1 Alox15 Alox5ap Anapc15 Anapc2 Apoa2 Apobec1 Araf ARD1 Arf5 Arhgap8 Arid2 Arl4a Asic3 Asns
Tat Atosb Atp1a3 Atp5f1d Atp5mc2 Baat Bach1 Bcas2 Bloc1s2 Bola3 Bsg Cabp7 Capn15 Capn9 Cbx5 Ccne1 Ccng1 Ccr5 Cd320 Chrna1 Chst10 Cish Ckap5 Cndp1 Coa5
Col9a2 Copb2 Coro1b Cotl1 Cox14 Creg1 Crmp1 Cxcl12 Cyb561a3 Cyb5a Cyp1a1 Cyp1b1 Cyp2c22 Ddx1 Deaf1 Dek Dhrs1 Dnase1l3 Dohh Dpf1 Dusp14 Dusp2 Eef1b2 Efnb3 Eif2s1
Eif3g Eif4a1 Eif4g2 Eif5 Emc6 Ercc3 Etf1 Exosc2 Ezh1 Fam89b Fbxl5 Fcna Fermt3 Folr1 Foxa3 Foxm1 Furin Gar1 Gatad2b Gda Gfra3 Ghdc Gldc Gpx3 Grik5
Grm7 Gss Gsta2 Gtf3c1 Gypc Haao Hal Hcfc1r1 Hemgn Hipk1 Hk1 Hmox1 Hpn Hrk Hspa8 Ibsp Id3 Ifrd2 Igfbp5 Il2rb Inhbe Inpp5f Isca1 Isca2 Isg20l1
Isyna1 Itm2c Jun Katnbl1 Kcna2 Kel Khk Kifc1 Kmt2b Kntc1 Lamp1 Lamtor1 Lbr Lgals3bp Limd2 LOC366772 LOC682398 Lyz2 Maf1 Mag Manbal Map2k5 Mat2b Mbd3 Mcpt1
Mecp2 Mgat1 Mgat3 Minpp1 Mmgt2 Mob2 Mov10 Mpp1 Mrps11 Mrps24 Mrps5 Msrb1 Musk Mxd3 Naxe Ncoa3 Ndufb8 Nedd4 Neu2 Nipsnap1 Nkg7 Nlgn2 Nrbp1 Nsa2 Nudt21
Numb Nxt1 Odc1 Orm1 Otud3 P2rx2 P2rx7 Pabir1 Padi3 Pcmtd2 Pcna Pcsk7 Pfkl Phospho1 Pip5k1c Pkd2 Pklr Plac8 Plat Polr2c Polr2i Pom121 Ppa1 Ppm1f Ppp1ca
Ppp1cc Prdx2 Prelid1 Prf1 Prkd3 Prph Prpsap2 Psma1 Psma4 Psmb10 Psmb3 Psmb7 Psmc2 Psmc4 Psmd13 Psmd3 Psme1 Pth2r Puf60 Pycard Rab43 Rabl6 Rai14 Rapsn Rexo2
Rgr Rhoc Rmnd5a Rnf114 Rpl10a Rpl12 Rpl39 Rps11 Rps15 Rrp7a S100a4 S100a9 S100b Samm50 Sar1b Sars1 Sdf2l1 Sdhb Selenop Septin5 Serp1 Serpina3m Sert1 Setd1a Slc14a1
Slc25a21 Slc4a1 Slc6a11 Slc6a18 Slc7a7 Slk Slpi Smad5 Smco4 Sms Sparc Spc24 Srd5a3 Srm Srsf3 Srsf5 Stmp1 Stx1b Suox Thpol1 Tmem14c Tmem176a Tmem86a Tmpo Tnfsf12
Tnpo3 Tp53 Tpm4 Tpsb2 Trak2 Trim28 Trir Tuba1b Ubl4a Ubqln1 Ubqln4 Ucp2 Urah Vcam1 Vipr1 Vom2r40 Vps29 Vps51 Ybx1 Ypel3 Ywhag Zfp787 Zfp830 Zranb3

Gene list: Lead(IV) Acetate-600 mg/kg in Saline-Rat-Bone marrow-5d
